Organism: Homo sapiens
Source: Enrichr library RummaGEO DrugPerturbations 2025
Set type: genes differentially expressed after treatment with a drug or compound
Resource: https://rummageo.com/

Up-regulated or higher (493):
CHMP5, TRMT112, DLGAP5, LIMCH1, TFE3, ADAMTS1, GTPBP2, ILKAP, ESYT2, EIF3I, ESF1, HSP90B1, SLC4A11, TNNC1, NONO, GLO1, POLA1, CDC34, NKTR, PARP1, RAB33B, RPS19, ATP5MC3, RHBDF1, PEX10,
SEH1L, NAE1, TPGS1, PODXL, HIBADH, STK26, USP37, CSE1L, ARFGAP3, NNMT, DGCR2, AZIN1, RAPGEF1, MON2, CELF1, ANXA2, SLF2, PSMA6, MYDGF, SNRPB, NCOA6, C5, RPL37A, ACTN1, CMIP,
RPL32, CSNK1D, CHD3, TMEM167A, RAB7A, DPF2, TMA7, GHDC, FBXO34, EXOSC2, EHBP1, BLOC1S2, PTPRF, MRFAP1, ARHGAP26, IMMT, GLI1, AAAS, ASXL1, MYH9, PABPC4, MIDEAS, HHIP, RHOBTB3, ZNF697,
RNF169, VEZF1, MECP2, SRSF1, FBXL14, GABARAPL2, C5orf24, RPS5, HERC5, BNIP3L, POLR1B, HNRNPAB, ARV1, NDUFAF1, COG3, CDK4, RNF31, PRC1, NINJ1, HUWE1, IER2, EIF3B, MIA3, RPL15, NENF,
CHCHD2, LMNB1, YPEL5, YWHAH, RPL7, CCNY, HSP90AB1, CCDC80, SFPQ, EIF3A, PACSIN2, C1orf35, CD274, UBR4, PARP11, RNF187, PARG, FGFR4, GADD45A, STT3B, FNBP1L, NRCAM, PTP4A2, EIF5, DOT1L,
SLC38A7, SLC16A1, MAPK9, MPC1, CSTF3, HELZ, PTPN1, CENPE, TIA1, MORF4L2, THADA, INCENP, SH3KBP1, SRGAP1, ANKRD12, MTHFD1, CCT8, PRPF38B, NXT1, COL4A2, STAC3, DDI2, KDELR2, PHC1, MANEAL,
PFAS, ZNF445, ZFR, YY1, PLEKHA5, HMGN2, RALGPS2, ARB2A, ELAVL1, JPT1, EIF4A3, UNG, B4GALNT1, ABCA2, ENTPD8, PRPF4, LMNB2, PFN1, SPAG9, CHD8, BUB1B, KIF18A, HMGB2, ADSS2, GRB2,
RPAP2, HNRNPK, TRIM16, SSX2IP, PEPD, TMEM131, WDR6, MIS18A, NDUFC2, WDR5, ZNF326, HIPK1, TNFAIP8, MRPS2, RPLP1, ITGA6, PAGR1, CADM4, KLHL12, OXNAD1, HDLBP, CAB39, PKM, RPS23, TFCP2,
SHISA5, TSR2, FUS, UBA1, TTC4, SMARCC2, CAPZA1, EIF2S2, HDGFL3, LMO4, PON2, ZC3H4, SHMT2, SPPL2A, VPS26C, ARHGEF11, CPSF7, MKI67, ANK2, TNRC6C, REPIN1, BTF3L4, KIF23, SMC4, ACTR2,
CHCHD3, DDOST, AFDN, BCL2L1, SPATS2, ZNF765, PTPN11, RPL5, WDR37, SLC25A6, CSDE1, USP47, WDR12, CCND2, PHGDH, SLC38A6, TOMM34, TSPAN3, PSEN1, MARS1, DDIT3, MCM8, STAT2, MTA2, CKAP4,
ADAM15, CLASP1, ABAT, USP22, FNTA, CLPB, TIMP1, SLC35E2B, ZNF207, FOXP2, KNTC1, ZSCAN29, TOMM5, DUSP13A, CYB561, COMT, SLCO3A1, AVIL, AHCY, PITX3, HEG1, VIM, XPO7, SART1, NOL11,
WASHC2C, SON, NASP, CCNA2, NR2C2AP, EIF1AY, FAM168A, PCSK5, ITM2B, RNPS1, LDLR, PDIA3, ZNF248, ARL16, CCNG1, SCD, XRCC5, NUCB2, MYPN, SET, SETX, SHPRH, BRIP1, MCC, SMG1,
TTC13, FIGNL1, HMGN4, CARHSP1, VPS72, RBBP6, ZNF57, MYO5B, METRN, TGFBR1, TRPT1, SPARC, GOLPH3L, TSFM, PALM2AKAP2, NUMA1, DCTD, RNPEP, FKBP10, SLTM, DYRK2, SEMA3C, MED13L, LPIN2, FBXL7,
NDUFB4, TOP2A, AEN, MSH2, NAA40, CEP250, SLC39A1, MARK3, SYNCRIP, ZBTB35, SETD5, SQLE, CBX6, TPM4, SF3B3, POLR2M, HSPD1, MAP4, ZBTB39, ZFP82, PHF20L1, PTGES2, VAV2, BZW1, RFC5,
DDX11, DEPDC1, LRPPRC, RNF144A, KLHDC3, RMDN3, PSIP1, COX11, SLAIN2, ZCCHC2, OAS3, CXXC1, ATP5MC2, PMS2, ZNF440, PIKFYVE, RPS15, RPL9, ARID4B, MPRIP, EXT1, LGR4, PHACTR1, SRSF10, PLXNA4,
ADAM9, PANK3, FJX1, METTL18, VBP1, RNF150, CORO1B, TAOK1, CCT5, SNX19, KPNB1, IGF2BP2, COA1, SLC7A1, PLXNA1, TPI1, KLHL42, CEP97, RPL10A, PEG10, PLXNB2, EMC1, GTPBP1, CLOCK, ISG20L2,
RTCA, QKI, GFPT1, KDELR1, KTN1, CLINT1, LAMTOR1, CASK, CTDSP2, CHERP, ZFHX4, WSCD1, FBXW4, MED27, DRG2, UQCC1, CWF19L2, CLSPN, JAKMIP3, TUFM, SEC24D, ATG4D, TIMM22, ZNF134, EIF3G,
SEPTIN9, SRRM1, EEF1A1, USP36, TRIB3, ADAR, GPSM1, DDX18, SNX2, MBD6, RBM39, COLEC11, SERPINH1, DAAM1, NME6, MED29, FAABTP, RTF2, GAS2L3, CHAF1A, RPS6, GORASP2, DMBT1, UBA2, BIRC2,
QSER1, COL2A1, PKDCC, EIF4H, RCC1L, H3-3B, MRPL1, ETV1, PPP4R3B, MCM6, G3BP2, SLC46A3, SMARCE1, COG4, HADHA, HNRNPA2B1, NEMF, AKAP11, SLC44A1, TNNT2, NSD3, SAMD4A, GSDME, HDGF, PHTF2,
SLC7A3, PHF1, ATP6V1D, AATF, LZIC, NAV1, SLC71A2, PECAM1, GTF2B, CHD7, COQ10A, PDCD6IP, OSBPL9, FANCD2, TRAK1, GTF2F1, KCNN4, GNG5

Down-regulated or lower (481):
AAMP AARS1 ABCC1 ABCF2 ABRAXAS2 ACBD3 ACVR2A ADAM12 ADAMTS5 AEBP1 AGAP1 AGRN AIDA AIMP1 AIMP2 AKAP6 AKR1B1 AKR1B10 AKT2 ALG9 ANKRD13C ANKRD28 ANP32E AP1G1 AP5M1
API5 APIP ARHGAP21 ARHGAP29 ARMCX1 ARPC5L ARSA ASAP2 ASH1L ASNS ATP11B ATP5PO ATXN7L2 AZIN2 B4GALNT3 BCAM BCAT1 BCL2L2 BCL9 BEX3 BEX4 BICD2 BIRC5 BIRC6 BRD1
BRD4 BSG BTN3A3 C1D C1orf21 C22orf39 C2CD4C CADPS CALCOCO1 CALM2 CAMLG CAPNS1 CBX5 CC2D1A CCDC93 CCDC97 CCNL2 CCT3 CDC123 CDH13 CDH15 CDK5RAP2 CDK6 CEBPG CHAC1
CHAMP1 CHPF2 CHRNA1 CHRND CHTOP CNOT12 COBL COL12A1 COL19A1 COL3A1 COL5A2 COL6A1 COL6A2 COL6A3 COPZ1 COX6B1 COX6C COX7B CPT1C CRTAC1 CRYZL1 CTNNA1 CWC27 CYB5D1 DAND5
DBN1 DCAF7 DCP2 DDR1 DDR2 DDX17 DDX27 DDX46 DDX47 DENND4B DMTF1 DNMT1 DOC2B DOCK1 DOCK11 DOCK9 DSTN E2F3 EDEM3 EDF1 EEF1AKMT2 EEF2 EFHD2 EFNA1 EIF2AK4
EIF3E EIF3M EIF4G2 ENO1 EPB41L2 ERCC3 ERI2 ERICH1 ERLIN1 ERMP1 ESD ETF1 EWSR1 EXOSC8 FAM171B FAM234A FAM50A FANCG FAT1 FBRS FBXL20 FBXO22 FBXW5 FGF13 FKBP1A
FKBP2 FN1 FNDC3A FNDC5 FPGT GABARAP GAPDH GARS1 GBA2 GDAP2 GGA2 GGCX GGNBP2 GIGYF1 GIGYF2 GLIPR2 GLTP GLUL GOLGA8B GPBP1L1 GPR3 GRID1 GRK2 GTF3C1 GTPBP4
HADHB HMGA1 HNRNPD HNRNPH1 HNRNPU HSP90AA1 HSPA5 HYAL2 IFITM2 IGF2 IGF2R IPO5 IQCB1 IRAK1 ISCU ISYNA1 ITGA4 ITGB1 ITPRID2 IWS1 JAM3 JMJD1C KARS1 KAT2A KCTD5
KDM3A KDM5A KIAA0319L KIF5B KLHL41 KMT2A KRR1 L1CAM LAMP2 LHFPL6 LIN7C LRSAM1 LSM3 MACF1 MAIP1 MAP2K2 MAP3K10 MAP3K14 MAP3K7CL MAST2 MB21D2 MCM4 MDH2 MED12 MEGF10
MEGF8 METAP1 METTL9 MICAL1 MICOS10-NBL1 MID1IP1 MIX23 MKNK1 MON1A MRGBP MRPL13 MTAP MTCH1 MTMR4 MTPN MTREX MTSS2 MXRA7 MYBBP1A MYOD1 MZF1 NAP1L1 NBEAL2 NDUFV1 NES
NFYA NKRF NLGN3 NOM1 NOP53 NOTCH1 NOTCH2 NPM1 NRDC NSMAF NSMF NT5DC2 NUCKS1 NUP133 OLA1 OPRD1 OPRM1 OR1A1 ORMDL1 OSTM1 PA2G4 PAPSS1 PCBD1 PDCD6 PDHA1
PHF2 PIP4P1 PKNOX1 PLA2G4C PLEKHA6 PLOD1 PLXNB1 PMPCB PNISR POLDIP2 POLR1A POLR2G POLR3C POM121 POMT1 POTEF PPFIA4 PPIA PPM1G PPP1R13L PREX1 PRKDC PRMT9 PROSER1 PRPF19
PRR14L PRR32 PRRC2B PRSS53 PSMD12 PTK2 PXDN PYCR2 PYGO2 RABGGTB RACK1 RAD23B RALGDS RANBP2 RANGAP1 RAPGEF2 RARS1 RASSF3 RASSF4 RB1CC1 RBAK-RBAKDN RBM5 RBMX RBSN RCN1
RGMA RHOA RIMS3 RIPOR2 RNF20 RNF208 RNF220 RNF44 RPF1 RPL13A RPL14 RPL15 RPL17-C18orf32 RPL19 RPL21 RPL23 RPL26 RPL27 RPL28 RPL31 RPL34 RPL35A RPL36 RPL38 RPL4
RPLP0 RPLP2 RPS24 RPS27A RPS3A RPS4X RYR1 S100A11 S100A13 S100A4 S1PR1 SACM1L SAMD4B SCLY SEMA6B SEPTIN4 SETD7 SF3B1 SFT2D2 SIRAL2 SLC20A1 SLC25A21 SLC25A32 SLC25A35 SLC30A9
SLC7A2 SLC9A1 SMARCC1 SMIM44 SMYD1 SNRNP200 SNRNP48 SNURF SNX5 SORD SOX8 SPATA6 SPCS3 SPOPL SPOUT1 SPRED1 SPRY2 SPTAN1 SREK1 SRFBP1 SRPRA SRSF11 SRSF2 SSNA1 SSRP1
STC2 STOML1 STRADB STX16 SUB1 SULF1 SUPT5H SUPT7L SYF2 SYTL2 TAF5L TBC1D14 TCOF1 TCP1 TFAP4 THBS3 THEMIS2 THNSL1 THUMPD3 TIAL1 TLK1 TM2D1 TMED10 TMEM106C TMEM184B
TMEM243 TNPO1 TOMM70 TPT1 TRAPPC2 TRIM38 TRIM44 TRIM45 TRIM63 TRIO TSEN2 TSPAN10 TTC17 TTC21B TTLL7 TUBA1A TUBA1B TUBA4A TUBB6 UACA UBA52 UBAC2 UBC UBE2G2 UBE2J1
UBE2R2 UBE2V1 UQCRH USP45 USP9X VCL VPS13B VPS36 VPS72 WDTC1 WNK1 WSB1 XPO1 XPOT XRCC6 XRN1 YBX1 YES1 ZDHHC8 ZEB2 ZFP62 ZMIZ1 ZNF292 ZNF316 ZNF512B
ZNF518A ZNF599 ZNF655 ZNF667 ZNF76 ZNF85

Gene set: GSE147240 0 V 7 DASATINIB HUMAN
Study: GSE147240
